Organism: Homo sapiens
Source: CM4AI KOLF21J CRISPRi Gene Perturbation Atlas, Harmonizome

Up-regulated genes (249):
AARS1, ABHD17A, ACP4, AIPL1, ALG10B, ALPK2, ANHX, ANKK1, ANXA13, APOBEC4, APOLD1, ASCL5, ATG9B, ATOH8, ATP2B2, ATP2B3, AVL9, AXDND1, B3GALT2, B4GALNT1, BAHD1, BCAM, BHLHA15, BTC, C10orf90,
C11orf86, C1orf105, CACNG1, CAMP, CCDC187, CCDC27, CCN3, CCNL2, CD274, CD80, CEP152, CEP70, CFAP276, CFH, CFP, CLCA1, CLEC18C, CLEC6A, CLIP4, CNOT3, CORIN, COX7A1, COX7B2, CPED1, CRB1,
CRYBB3, CSNK2A2IP, CSRP3, CSTPP1, CXorf65, CYP3A5, CYTIP, DBT, DCAF8L2, DLX4, DMBX1, DMRTC1B, DNAAF19, DNAH5, EBF3, ECEL1, EDN2, ERAS, F10, FABP12, FAM167B, FBXO15, FBXO40, FCER1G, FGD6,
FGR, FIBIN, FMNL3, FOXP3, FPR1, GGN, GJA10, GLT1D1, GOLGA6L4, GOLGA8M, GPAT2, GPATCH4, GPBAR1, GPR146, GPR75, GTPBP6, H2BC10, H3-7, HAS1, HCST, HES2, HES7, HHIPL2, HNF4A, HS3ST6,
HTATSF1, HYPK, IER5, IFNE, IGSF10, IL17B, INCA1, INHBC, ISLR2, ITIH2, KCNA7, KCNJ4, KCNJ9, KCNV1, KHDC4, KIAA1328, KLF1, KLK12, KLK5, KLK6, KREMEN2, LAMB3, LIME1, LKAAEAR1, LPIN1,
LRRC24, LRRC37A, LRRC46, LRRC73, MAGEA2B, MAPK11, MB, MCHR1, MFNG, MLN, MOSPD3, MPST, MS4A14, MS4A4E, MTMR11, MYADML2, MYT1L, NDRG1, NDST4, NMUR1, NPBWR1, NPR1, NSMF, NTRK1, NUPR1,
OCM, ODAPH, OR2AT4, OR4M2, OR56A1, OR5H2, OR8D4, OSGIN1, OSR2, OTOR, OXT, PAIP1, PARP15, PARVG, PCDHA2, PCDHB10, PCDHB13, PCDHGB3, PEF1, PIP4K2A, PKNOX1, PLA1A, PLEK2, PLIN3, PLXNA2,
PRB4, PRCC, PRPH, PRRT1B, PTX3, RAMP3, RAPSN, RASSF10, RBM44, RCVRN, RHOV, RIBC1, RIMKLA, RNF151, ROBO2, RTL4, S100P, S1PR5, SAXO3, SCARB1, SHISA8, SIGLEC16, SIX2, SLC25A34, SLC38A8,
SMIM15, SMYD3, SNRNP48, SPAG8, SPEGNB, SPINK6, SPON1, SSTR1, SSTR4, STX10, STX4, TARBP2, TAS2R46, TBXT, TCIM, TEAD2, TEX11, TICRR, TLCD1, TLX2, TMEM121B, TMEM217, TMEM268, TMEM272, TMEM40,
TMPRSS4, TPRA1, TRAF3IP3, TRAPPC3, TREX2, TRIM74, TRIP6, TRPV6, TTLL2, UBE2L5, UBE2V1, UMPS, USP32, VAV1, VSX2, ZAR1, ZFP57, ZNF382, ZNF467, ZNF556, ZNF585A, ZNF726, ZNF737, ZSWIM5

Silenced gene: RNF182
